Set: Bmal1-Deficient Blood-Brain Hr Period GSE135874 1
Species: Mus musculus
Database: Enrichr library RNAseq Automatic GEO Signatures Mouse
Study: GSE135874
Set type: genes differentially expressed between conditions of a GEO RNA-seq study

Up-regulated or higher (250):
Tspan5, Zfp592, Rgmb, Tram1l1, Mpzl3, Cacna1e, Ppp6r3, Fam167a, Paqr3, Mapk8, Adamts4, St6galnac4, Ahrr, Unc119b, Akap13, Map4k5, Dync1i1, Reep3, Grb14, Trim8, Aplnr, Idua, Parvb, Baiap2, Marf1,
Ret, Zfpl1, Nhsl3, Cd160, Nxn, Rhbdf2, D16Ertd472e, Gramd4, Nol4l, Tlnrd1, Gm18186, Zfp516, Bbc3, Cx3cl1, Sir2l1, Slc19a3, Slc16a11, Twsg1, Gm35876, Apoc4, Pcdhgb6, Glipr2, Gm31663, Treml6, Klrg2,
Olfm5, Stra6l, Npas2, Sorcs2, Synj1, Pllp, Gm10382, Zbtb8b, Lpl, Fdxr, Ticam1, Opa3, Kdm4b, Npnt, Cpeb4, Slc16a9, Gm15613, St6galnac3, Rhob, Klhl38, Ackr2, Clvs1, Bud13, Pip4p2, Bok,
Tmem170, Slc67a1, Ror1, Tspan18, Zfp968, Elf1, Ptprk, Lrrtm2, Pcdhb14, Adam15, Mthfr, Rpl10-ps3, Tspan14, Mt1, Cry2, Cst6, Vgll4, Vps53, Ifi203-ps, Ccbe1, Fhip1a, Akap12, Zfp384, E2f1, Bnip5,
Dipk1a, Irak2, Tprn, Polr3k, Asb4, S1pr4, Lamc3, Prkd1, Ccdc184, Prr13, Ung, Gdap2, Etl4, Nuak1, Mmp12, Bicd2, Fam124b, Mycbp2, Abca3, Adgrg1, Ankrd27, Mcm9, 4933415A04Rik, Zmynd8, Tm6sf1,
Bmal1, Rmdn1, Zfp110, GM10721, Gm11198, Gm20532, Kcnq5, Phxr4, Stambp, Atp8a1, Nfib, Cnnm2, Rbm12b1, Clasp1, Dennd4c, Dnah7b, Nfil3, Ccn3, Gm11688, Rflnb, Lrp8, Pheta1, Gm18190, Rsad2, Pofut1,
Plau, A630073D07Rik, Shisa5, Hcn2, Cpxm2, Slc9a2, Mlec, Plekhm3, Spred3, Tbc1d24, Ift25, Zfp595, Col4a2, Sorbs2, Scgb3a1, Zfp54, Epb42, Htra1, Ifi213, Atp13a3, Tmem200b, Leo1, Mmp15, Rbm7, Heph,
Arhgap15, Tox4, Ticrr, Col4a1, Mlph, Ube2n-ps1, Vcf2, Fancm, Gm6649, Med20, Sgpp2, Rftn2, Nfatc3, Dip2b, Atp6v0a1, Madd, Gbp8, Syne1, Lama3, Tnpo3, Clspn, Cry1, Bche, Gm16148, Rgl1,
Ankdd1b, Cabp1, Tmem128, Gm18422, Pus1, Cdk8, Sult2a8, Rbpms, 1700029F12Rik, Kazald1, Rmi2, Pon2, Eri1, Nudt7, Slc35f6, Cfap20, Pcnx3, Abi1, Fam219a, Numb, Serpina10, Clock, Thra, Spaar, Cabyr,
Epg5, Itga10, Sgms2, Cp, Plekhg1, Sat1, Cdkn1a, Hsdl1, Pkn3, Neurl2, St8sia6, Yipf1, Trim62, Cacna1a, Rapgef5, Slc8b1, Smoc1, Poln, Ecm1, Gm17906, Plat, Snx18, Rab11fip1, Amigo2, Vwa3a

Down-regulated or lower (250):
Taf6l Krcc1 Mybbp1a Tmem216 Lin9 Sspn C1qbp Sox17 Spag7 Ifit3b Tec Uba52rt Cdc26 Ccdc62 Hdhd2 Slc40a1 Cdc25b Gps2 Pkmyt1 Rpl4 Zfp955a Ephx1 Atp5if1 Zbtb14 E2f2
Ttc3 Drap1 Spns2 Smox Nsa2 Pet100 Itih5 Rpl7 Vstm2b Ei24 Chrnb4 Zfp7 Tgfb2 Per3 Ube2h Selenow Gm8181 Slc15a2 Prex2 Gja1 Tpt1-ps3 Nup107 Nomo1 Gbp5 Nr1d2
Rab15 Sugp1 Septin6 Eef1d Osbpl10 Prmt9 Gm10549 E2f5 Slc2a6 Golga7 Gm13092 Coq5 Tmem258 Ppia Adcy5 Rpl3 Gpr85 Gkn3 Flot2 Ralb Cbx3 Ehhadh Fech Cltb Rexo4
Ggnbp1 Fancb Dhdds Lrrn3 Rps24 Ddrgk1 Zfp317 Ncaph Gm17229 Flywch1 Dapk1 Rpl7l1 Adamtsl2 Slc44a5 Lmo2 Mtrr Tbcel Islr2 Ankrd13a Atp5me Mrpl27 Rcan2 Trmt9b Rps6 Tmem51
Sap30bp Bcs1l Maob Gda Zfp408 Ptprd Exoc3 Zc3h18 Tef Ndufa5 Fam217a Cops6 Rrp15 Epdr1 Osgin2 Smlr1 Tsc22d1 Tspan4 Rps8 Fbln2 Ccdc40 Fmo2 Zfp521 Focad Trappc6b
Sod2 Wdr4 Uqcrc2 Bri3 Aasdh Rpl19 Fkbp3 Ddx23 Sod1 Chd3 Rab40b Ddah1 STRA13 Fam216a Dnhd1 Mthfd1l Aimp1 Septin10 Spata31f1a Usp53 Rtcb A4galt Tcf23 Gstt2 Pard3b
Edn3 Vti1a Eif3i Tiam1 Ephb6 Ca14 Mfap1b Fez1 H2az2 Ifit3 Rerg Amigo1 Bpgm Znhit6 Cd200 Cklf Ccdc43 Brd9 Gm7536 Timm22 Snrpd1 Ssx2ip Stk16 Cgrrf1 Tmed8
Nr1d1 Tceal1 Yars1 Rpl18 Gm128 Rpl23a Bet1l Fam76a Spock2 Arl2 Asnsd1 Cuta Cwc27 Cdk5 Akr1c14 Snca Pfdn2 Ola1 Rpl13a Sparcl1 Tecr BC022960 Nudc Bend5 Unc13c
Xlr Ppp4r1l-ps Kcnip1 Cenpb Ildr2 Gid8 Itm2a Rabl6 Pdcd4 Rpsa Phax Synpo2 Snw1 Fam50a Pde10a Gm10638 Vps72 Ino80c Gsta4 Hlf Gm16011 Stra6 Gls2 Slc9a6 Gramd2b
Denr Gm12693 Cops7a Thumpd2 Dnaja2 Fam171a1 Rpl14-ps1 Usf2 P2ry1 Dand5 Tmem100 Eef1b2 Rbfa Gstm1 Rpl21 Itga4 Ccdc28b Rpl17 Tfrc Rag2 Arid4a Atp6v1f Hdgf Agk Psmg2
